Organism: Homo sapiens
Source: Enrichr library L1000 Kinase and GPCR Perturbations
Set type: genes differentially expressed after knockdown, knockout, mutation or overexpression of the named gene
Resource: https://clue.io/

Up-regulated or higher (300):
ABL2, ABR, ADAM11, ADAM3A, ADAMTS6, ADAMTS7, ADCY2, ADCYAP1, ADRA1A, AKAP13, ALX3, APEX2, APOL5, AR, ARAP3, ARL3, ARSD, ATP1B2, AVPR2, B3GALT1, BMP10, BMP8B, BPY2, BRME1, C19orf73,
CABP2, CABP5, CACNB2, CACNB4, CADM3, CATSPERG, CBFA2T3, CBX2, CCL27, CCR3, CCZ1, CD2BP2, CDADC1, CDHR1, CDHR5, CEBPE, CEP192, CEP295, CHAD, CHAT, CHRNA4, CHRNG, CLSPN, CNGB1, CNOT2,
COQ8B, CRACDL, CRHR1, CRYBB2, CSRNP2, CSRNP3, CTAGE11P, CXCL11, CXCR1, CYLD, CYP2C19, CYP2U1, DBP, DCC, DCLK2, DDO, DDR1-DT, DIAPH2-AS1, DNAH9, DNAJB5, DNAJC17, DRD3, DSCR4, DYRK2, E2F2,
EFHC2, EPB42, EPCIP, EPO, ESRRB, EVPL, EWSR1, FAM182A, FAM234B, FBXW4, FCN3, FLJ20712, FN3K, FOXE3, FRMD1, FRMPD4, FRYL, FZD8, GABRB2, GAL, GCK, GFM1, GHRHR, GJA5, GJB5,
GK2, GMEB1, GNL3LP1, GNRH1, GOLGB1, GPR32, GRIA4, GRID2, GRIK1, GRIK2, GRIN2B, GRIP1, GSTT4, GUCA1A, H4C1, HABP4, HBP1, HCAR3, HCG9, HCN4, HHLA1, HIGD1B, HIKESHI, HLX, HNF4A,
HR44, HRH4, HS6ST1, HSD3B2, HTN1, IFNA14, IFNA16, IFNB1, IFNW1, IKZF3, IL1A, IL25, IL9R, IRX5, ITSN1, IVD, JAK3, JMJD4, KANK1, KCNB2, KCNJ16, KCNJ8, KHDC4, KIF24, KIF25-AS1,
KIF26B, KIF3B, KIR2DL1, KIR2DL4, KIR2DS2, KIR2DS3, KIR3DL1, KISS1, KLHL1, KLHL11, KRT31, KRT35, KRT37, LCOR, LGALS13, LINC01558, LOC220077, LOXL3, LPAL2, LRIT1, LRRN2, MAB21L1, MAP2K7, MAPK4, MAU2,
MBL1P, MC3R, MED27, MGC12488, MIER2, MINDY2, MIR622, MKRN3, MKRN7P, MLN, MPO, MSI1, MTRF1L, MYL4, MYO3A, MYO6, NABP1, NCR1, NCR2, NDOR1, NDUFB8, NEB, NEURL1, NGB, NOS1,
NOVA2, NPAP1, NXPE4, OR10H2, OR10J1, OR11A1, OR12D3, OR1D2, OR1E1, OR2B6, OR2F1, OR2J2, OR3A1, OSBPL7, OSGIN1, OXSR1, P2RX3, P2RX6, PAX3, PAX4, PDE11A, PDE6B, PDX1, PFKFB1, PGAP1,
PGK1, PLXNB2, PMCHL1, PPBPP2, PPIEL, PPP2R3A, PRAMEF10, PROP1, PRR5L, PSG2, PTPRB, RAB40A, RAP1A, RASSF2, RFX1, RGSL1, RHPN1-AS1, RO60, RPGRIP1, RPL10, RS1, RSPH6A, S1PR5, SHANK1, SIGLEC8,
SLC2A4, SLC44A1, SLC66A3, SLC6A9, SLC8A2, SLITRK2, SMARCAL1, SMCP, SOX14, SPAM1, ST7L, TAF1B, TARS2, TAS2R1, TAS2R14, TAS2R8, TBC1D2B, TBR1, TCEA2, TCF20, TEAD3, TEP1, TIAM2, TLE2, TMEM143,
TMT1A, TNFRSF11B, TNNI3K, TRBV10-2, TRD, TREM1, TSBP1, TTC22, TTLL5, TYMS, UBAC1, UNC45A, USP49, USP53, VPS50, VPS53, WARS1, WRNIP1, XPNPEP1, ZBTB22, ZBTB7A, ZC3H7B, ZFHX2, ZIC3, ZNF221

Down-regulated or lower (300):
AAR2, ABCB6, ABCG4, ABHD10, ACKR5, ACOT7, ACOT9, ACVR2A, ADCK2, AFTPH, AGMAT, AHCTF1, AKAP12, ANAPC2, ANKFY1, ANKRD26, AP1G2, APBA1, ARGLU1, ARHGEF2, ARID4B, ARL8B, ASCC1, ASF1B, ASXL1,
ATP5F1D, ATP5MC1, ATP6V0B, BBLN, BIN3, BIRC5, BOP1, BORA, BORCS6, C11orf58, C5orf22, CACTIN, CALML4, CARS1, CBLL1, CBX3, CCDC22, CCDC57, CCDC85C, CCL20, CCNE1, CCT4, CD5L, CDK5RAP2, CFAP74,
CFL1, CHST8, CLASP1, CLCC1, CLCN7, CLCNKB, CLINT1, CLIP4, CMC2, CMPK1, COPZ1, COQ2, CORO1C, COX6B1, CPA2, CRY2, CSF1R, CYREN, CYTH1, DDC, DDX46, DDX54, DGKZ, DHRS11, DNAJB12,
DNAJC16, DNASE1L1, DPM2, DPY19L1, DTYMK, DYNC1LI1, E2F6, EBAG9, EBP, EDEM1, EDF1, EEF1G, EMC8, EPB41L1, EXOC1, FAM13A, FBXL15, FBXL4, FLJ11710, FLNB, FUZ, G6PD, GATB, GCFC2, GCN1,
GDE1, GEMIN2, GET1, GNG4, GTF3C2, GTPBP3, H2AC14, HAAO, HAGH, HAUS5, HDAC4, HGC6.3, HKDC1, HLA-DMA, HNF1B, HOXB3, HOXC5, HR, HSD17B10, IARS2, IGBP1, IL1RN, IL36RN, INPP5J, INPP5K,
INPPL1, INTS15, ITGAE, ITGB5, ITPA, KAT5, KATNB1, KCNAB2, KCNQ4, KIAA0586, KIF15, KLHL36, KYNU, LAMB3, LINC02249, LLGL2, LMTK2, LRAT, LRCH4, LSM3, LUC7L, LYRM1, M6PR, MAP2K2, MAPRE3,
MATN4, MBTPS2, MCM10, ME3, MED8, MFAP3, MFN2, MFSD12, MINAR1, MIOS, MIPEP, MKI67, MLEC, MLX, MRPL20, MRPL28, MSH6, MTMR14, NAPG, NCAPG2, NCAPH, NDUFS7, NIF3L1, NIPSNAP1, NONO,
NR1H3, NRBF2, NUBP2, NXT1, P3H4, P4HA2, PACS2, PAFAH1B3, PART1, PCGF2, PDE8A, PGAM1, PHGDH, PIGK, PLEKHO2, PLSCR1, POFUT1, POLR3F, PPIA, PPIH, PPP3CB, PRDM16, PRKDC, PROSER1, PRSS8,
PSEN2, PSMB6, PSPN, PTBP1, PTGES3, PTPRN, PUF60, RAF1, RAN, RANBP9, RCE1, RNF126P1, RNF38, RPL13, RPL30, RPL35, RPL39, RPLP1, RPN1, RPN2, RPS2, RPS23, RPS29, RPS3, RPS4X,
RPS6, RPS6KB1, RPS8, RPSA, RRP7A, RUNX2, S100A3, SCRN1, SDC2, SEC13, SEC22A, SENP2, SEPTIN6, SFMBT1, SH2B1, SH3GL1, SHMT2, SKAP2, SLC25A40, SLC35D2, SLC35F6, SLC48A1, SLC7A10, SLC9A5, SLCO2B1,
SMARCD1, SMYD5, SNRNP25, SOX4, SPART, SPDL1, SPN, SRM, SRRT, SRSF3, STAG3L4, STOML2, STUB1, THADA, THOP1, TIA1, TIMELESS, TMEM50A, TOLLIP, TOM1, TOP3A, TOP6BL, TP53TG5, TPMT, TPX2,
TRAF3, TRAV8-3, TROAP, TTC1, TTC12, U2SURP, UBE2NL, UPF3A, UQCRC1, URI1, UXS1, VLDLR, VPS37B, VPS41, VSIG10, WDR3, WRAP53, XBP1, XPO4, YIPF1, ZDHHC6, ZMAT4, ZMIZ2, ZNF282, ZNF32

Gene set: GPR62 knockdown 96h A549
